GPBAR1 knockdown 96h HEPG2
Homo sapiens, Enrichr library L1000 Kinase and GPCR Perturbations

Set type: genes differentially expressed after knockdown, knockout, mutation or overexpression of the named gene
Resource: https://clue.io/

Up-regulated or higher (300):
AAK1 ABCC2 ABCG1 ABHD18 ABHD8 ACOX1 ADAM20 ADAMTS5 ADCYAP1R1 AJAP1 AKR1C4 AKR7A3 ALMS1 ALOX15B AMBN AMBRA1 AMELY ANKRD36 ANKS1B AOC2 AQP6 ARID4B ART4 ASIC3 ATP1A3
ATP9B BACE1 BFSP1 BIN2 BIRC5 BMP6 BMP8A BRF1 C22orf46P C8A CACNA1B CALHM2 CAMK2B CBLL1 CCDC70 CCL17 CCL18 CCNK CD101 CDK13 CDK5R2 CDKL2 CEACAM3 CHRNB2 CIDEC
CIRSR CLEC3B CNGB3 CNNM2 COX7A2 CPEB3 CPNE6 CPPED1 CR1 CTIF CUL7 CXCL2 CXXC1 CYP2A7P1 DAPK2 DCAF13 DCP2 DDO DDOST DENND5A DENND5B DNAJB14 DOCK3 DR1 DSN1
DTNB EEF1G EFCAB6 EHMT1 EIF1B ENTPD1 EPB41L4A-DT EPYC ERCC8 FAF2 FAM89B FASTKD4 FBXL18 FBXW12 FER FGF17 FN1 FNBP4 FNDC8 FOXL1 FSTL4 GABRG2 GADD45G GADD45GIP1 GAS2
GCGR GDAP1 GDPD5 GEMIN7 GFOD3P GHR GMPPA GNPAT GOLGA2 GPR27 GTF2A1 H1-3 H1-4 H1-6 H2AC15 H2AC17 H2BC3 H3C2 HCN2 HLA-DMA HNF4A HNF4G HOMER1 HRC HRH1
HS3ST3B1 HTR2C HTR5A IBA57 IDE IFI44 IFNA6 IFT88 ING1 IRF2BP1 KBTBD2 KCMF1 KCNAB2 KCND2 KCNJ14 KCNK12 KIAA0319L KIFC3 KLHL1 KRT38 LBX1 LIME1 LOC100129648 LOC100130741 LPAL2
MAFK MAP3K10 MAPKAPK5-AS1 MARK2 MBL1P MICOS10P1 MIPEP MKRN3 MRC2 MSMB MUC3B MYH8 MZF1 NAALADL1 NACA2 NDST3 NDUFB6 NEURL1 NFE2L2 NTAN1 NUP155 NUP54 OPN3 OR10H1 OTUB1
OTUD4 P4HTM PADI4 PAM16 PAPOLG PCNX2 PDGFA PDZD7 PECR PHAF1 PHC3 PHF20 PHF20L1 PIAS1 PIGO PIN1P1 PIPOX PKD1 PKN2 PLA2G6 PLCB2 PLCH1 PLXND1 PMS2P2 POM121L9P
PPM1A PPP1R3D PRKCG PRMT8 PRRX2 PURA PYGO1 RASGRP2 RBFA RBM12B RBM26 RBM4B RDH8 RENBP REV3L RNF216 ROS1 RPL13A RPL27 RPL30 RPL37 RPL39 RPL7A RPL9 RPRD2
RPS12 RPS13 RPS23 RPS24 RPS29 RPS4X RWDD3 SCAI SCIN SCN5A SCNN1G SCTR SELPLG SEMA3D SFI1 SHCBP1L SHISAL1 SIGLEC7 SLC12A6 SLC13A2 SLC22A3 SLC4A5 SLC5A7 SLC6A7 SMAD2
SMAD6 SOCS7 SPAST SPI1 SRPK2 ST8SIA3 SULT1B1 TAF7 TAPBP TBX6 TCF12 TDRD7 TEP1 THUMPD1 TIMM23 TMEM222 TMEM94 TMSB4Y TNP1 TPGS2 TPT1 TRAF3IP3 TRAPPC8 TRD TRIM31
TRIM46 TTLL5 TUBA3C UGGT1 USP20 USP34 WAPL WDR74 WIZ WSB1 WWP2 YPEL1 ZBTB7A ZC2HC1C ZIC4 ZNF16 ZNF202 ZNF224 ZNF24 ZNF280B ZNF408 ZNF473 ZNF669 ZNF7 ZSCAN12

Down-regulated or lower (300):
PTPN11 VPS52 COQ2 PSMD2 CTDSP1 ABCC10 TRMT9B BCKDK CKAP4 GOLPH3 CELA2A SRCAP HERC3 SLC49A3 KRT8 SERPINF1 ORC5 KRT5 HSD3B2 CCDC30 OR1A1 BLZF1 CHRNA6 NABP1 ADRB3
NAV3 EDDM3B HSPE1 KIAA1654 NOS1 MIEF1 KRT36 S1PR1 MGAT4C PCDHA2 GSTP1 HCFC1 POLR3K CBX5 TNXB OR5I1 PIM1 TRIM23 RNF122 CORO7 SNUPN TLN1 CD63 IL3 BMPR1A
PDE2A HDDC2 FAABTP OR7A17 MVP CD44 ADAM7 CLEC4E IL22 ALOXE3 PCDHA9 MLXIP PF4V1 CRADD WDR77 PGAM1 NOL9 OR52A1 NUDT6 PPM1G FBLN2 HNF1B PLPP1 DAPP1 SCN11A
GPRIN2 DMAC2L BTK RAD51B GMNN ZNF286A PKDREJ POPDC2 PPBPP2 HSPA12A FAM66D TDRD1 RABL3 LTB KCNMB3 IHH SMAD9 MAGEB1 HIGD2A DIAPH2-AS1 LRRC37BP1 PTGES2 LOC51145 SMIM14 ERAP1
FAS ANKRD13C-DT PHLDA1 BDNF CRLF2 SP4 NCKIPSD APTX TUBA1A RPS6KB2 MPV17 ATP2B4 ADD2 PTCD1 KCNV1 TRIM10 PSMD11 HLA-DRB4 OSBPL10 ACAD10 STAG3L4 PADI1 POLR3B GTPBP3 SPAG7
L2HGDH CADPS2 LYPLA2P1 LOC100507284 TRMT44 NEK1 ATXN7L1 RPE ABCB8 KLHL4 USP11 ALS2CL GDPD2 MRPS7 NECAP2 PLK4 RBP1 DDX19A BSN GCN1 GTF3C2 ATXN2 SNAP23 CHCHD3 PKD1L1-AS1
TSR1 TPST1 NRG2 TMPRSS5 CYB5R1 RFPL2 CCL5 PRKACG TMEM41B CEACAM5 BCL2L13 P2RX4 SELENOT TMEM59L HDAC6 WDR25 CCDC181 IQSEC3 RPS7 CENPB MTMR11 RPS3 TEDAR LINC00652 SHOX2
GNG3 TAGLN CRISP1 RFPL3 PUM3 PSG11 PARVA ZKSCAN3 BAIAP2L2 GUCA1B SRPX2 POLDIP3 CKAP5 ZNF391 CHPF2 LCE2B GSTM2 KIAA0894 EDDM3A DOCK5 CHRNB4 ART3 ELL2 TOLLIP RAN
DUS4L NR5A2 ARSB SCN7A JAK2 CENPO HOXB5 ITSN1 CACTIN UBE2L6 GPR85 HTR1D CYB5R3 MED16 MMP19 SNX29P2 MBNL2 RHBDL1 KAT5 PPP2R2B CYLC1 PXN TRPC5 ATP6V1F CFAP70
ASMT MED15 VRK2 ATP6V1G2 LYZ SIRPG RORB ZNF248 TUBB3 ZNF384 PSMB2 LOC100134713 FOXRED2 SMIM2 PRAMEF11 CDH9 STARD8 RASA1 MOGAT2 CHRDL1 MPL FRK PFDN2 BIN3-IT1 CLIP1
NTRK3 GDF15 DKK2 C14orf132 CASP8 PHLDA2 CSTF2 NAGLU APEX1 SLC17A7 PIGL ARHGEF12 AKAP11 ZNF280A NAA11 UQCR10 TAF6 NFS1 KANK3 FECH SMARCD1 UBE2Q1 MRPS11 UBOX5 FHIT
FGF23 TNFRSF21 TMEM40 HSPBAP1 EEF1E1 GSTA4 GLO1 MED24 STUM SLC39A9 NDUFA9 LOC100506469 EIF5A2 B4GALNT1 KCNMB2 SH3PXD2A FLJ20712 LPAR3 RBM19 FBXW10B SLC35F6 CPA4 MYO1D PPP1R12B SLC6A5
